Organism: Homo sapiens
Source: Harmonizome dataset LINCS L1000 CMAP CRISPR Knockout Consensus Signatures
Set type: gene perturbation
Association: gene-gene associations by differential expression of gene A following perturbation of gene B
Measurement: gene expression by L1000 assay

Increased expression (250):
FIS1, TRIB2, LGR5, CD9, EFNB2, RGS1, JCHAIN, SMURF2, GALNT1, BCHE, DLK1, APOC2, CD69, COPS7A, SFRP4, GSAP, SCN3A, BASP1, COCH, TMEM14B, CNN3, LXN, HPGDS, TARP, ZBTB10,
PRKCA, CST7, ALOX5AP, POLG2, RNASE1, ITM2A, MYB, IKBKE, ALDH1A2, MLPH, CASD1, APOC1, PTK2B, EDEM3, LTF, RPS4Y1, BCL2A1, ARL6IP5, GLIPR1, MYLIP, LYRM4, GGH, P4HA1, TMEM106B, BAMBI,
LPXN, APOBEC3G, OLFM4, PSMD10, ANKRD10, SAMSN1, LPAR6, GALC, NSL1, CCNA1, CDC42EP3, TSPAN7, TENT5C, LYN, NPC2, ICAM2, MRPL33, RARRES1, RHOB, HLA-DQA1, CD48, ELOVL5, SELENOW, PRDX4, GPX1,
CXCL13, RGS2, PRKCQ, NEDD9, PLAT, CDH3, AGA, AP1S2, SLC16A4, RPS5, RGS4, NAV3, THBS1, SCD, PRP4K, ABCC4, FBXO11, AMACR, SCD5, USP48, KLK3, ATP8A1, FAM171A1, GPR65, COMMD3,
ZBTB38, COX7B, LY86, FCER1G, NDUFB2, TTC17, RNASE3, TRIM13, RNASE6, ATP5MF, CD83, SLC22A3, CCL20, LRRC17, PKIG, FXYD3, RIN2, RBM7, PTPRD, PENK, SLC15A2, KLK2, RAB27A, NOP53, PMEPA1,
SLCO1B3, ARHGAP22, SVIL, NPY, SERPINF1, ATP5MJ, MS4A3, CRYL1, FYB1, HDDC2, GNG10, MSRB2, MGST2, PRKAR2B, GATAD1, POLR1D, TBX3, GTF2H5, GSTO1, APOBEC3B, ACTR3, COA3, LEF1, CASC3, ENC1,
HMGN4, LSM2, CRIPT, C1orf54, ADORA2B, ITGAE, PPP3CB, ADAM10, TMEM158, HACD1, PLP1, SERPINB2, AKT3, TMEM230, NAP1L3, TYMS, MGST3, TIMM22, SDHAF3, MS4A6A, IFT20, TNFSF4, MS4A4A, CD38, TPSAB1,
KCNJ2, TGM2, ZNF22, CLDND1, MMP8, SLC14A1, ALDH9A1, CHI3L2, BTN3A1, TSPAN6, CNIH1, TIPRL, PDE4D, KCNN2, KRCC1, FCN1, DPH5, PAK1IP1, EVI2A, ABCG2, EIF3L, WASL, HP, CXCL3, RFK,
LDB3, EXTL2, LINC00339, NANOG, ADAM9, TOMM22, GOLPH3L, COMMD10, PFDN4, FKBP11, ATP2C1, GTPBP8, HCLS1, COXFA4, CCNB1IP1, RAP2A, ARMCX6, RAB33A, EAF2, ATP8B4, CTSH, ZNF226, SOCS6, GPR18, STEAP1,
ENO2, PITX3, SERPINE2, HSD17B11, MAGED1, PAGE4, ZNF518A, CLDN4, TFAM, PHACTR1, SH3BGRL, MPPED2, CTNNA2, NDUFB1, MRPL40, NECAP1, POP4, SYNE1, UGT2B17, DPM3, NDUFA3, SMYD3, CEMIP, DET1, EPHA4

Decreased expression (250):
CA2, CXCL14, MX1, CLTB, SSBP2, GSTM3, HS2ST1, BLNK, IL1R1, SLC38A1, SPRR1A, AQP3, PPL, MYBL2, KRT14, MT1HL1, TAP1, DEFB1, CALML3, MT1H, NFATC3, FKBP5, IFIT1, CXCR4, MT1X,
IFIT3, CFH, XPO7, IMPA2, KRT16, SOWAHC, ZNF395, ANPEP, MFAP5, MGLL, DNAJA3, MKNK2, TRPS1, SPRR2B, SDC2, FBXW7, MT1E, CPE, BRD4, SPRR1B, GOT1, TUBA4A, TNIP1, SELENOP, MT1F,
UCP2, GSTP1, ALDOA, HOXC6, MT2A, INSR, MT1G, IGSF3, HBB, SERPINB5, MMP3, SEC14L1, TMEM45A, CLU, SPINK5, TRIM29, LYZ, LCP1, TWIST1, KRT1, HSPA4L, HYAL1, RUVBL1, SASH1, SORBS3,
CPT1A, KRT17, DBN1, IFI27, OASL, GAB2, LAMP3, DSG3, RHCG, MBOAT7, ISG15, DSG1, KLF6, SPINK1, SCARB1, PFKFB3, ALDH3B2, RASA4, EMP2, ITIH5, KRT6B, FGFR2, FGFR1, GAREM1, SERPINB4,
CA12, DDX21, CRIP2, AQP1, GPC1, BSG, RBMS1, SDC4, EEF1A2, ARHGEF12, SEC61A1, PDZK1IP1, BTG3, PPP1R3C, KLK7, COL15A1, POLR2I, CRK, SLC43A3, SEPTIN10, BST2, PSCA, LPCAT1, ADO, TFRC,
GCH1, ASF1B, ACVR1B, FABP4, MAEA, KCNJ15, HERC5, PTGER3, FADS3, PRDX2, TENT4A, MVP, TLCD3A, AHNAK2, ALB, GPNMB, PBX3, EPS8L1, MARCHF8, CIAO3, ZYX, SPRR3, ZNF185, ATP6V0D1, DAXX,
AURKB, CYP26B1, LY6E, HLA-C, UBE2E3, LGALS4, GOLM1, SDHA, YES1, CXADR, AKR1B10, IL1R2, ARHGEF4, SLC6A8, FCHO1, L1CAM, COXFA4L2, PER1, LAMB3, PIK3C2B, SLC20A1, CDIPT, RSAD2, ALDOB, KLK10,
SST, GBP2, IVL, PPP6R1, NUDC, ADAMTS5, MUC5AC, PLLP, G0S2, SPPL2B, PDE2A, TSEN34, IRAK1, PAX6, SIK3, PLXNB2, PCOLCE, RBM38, CRCT1, PLK1, SHMT1, LMO2, CRISP3, MGAT4B, SULT1C2,
ISG20, CD36, CD40, BCAR3, IFI44, PSMD9, ATP6V0B, CRABP2, RAB11FIP1, TM4SF4, HYOU1, HNRNPAB, BTG2, ATP2A3, GPC3, EHHADH, GAS1, LRRFIP1, PRR13, TACC2, LAMA2, ADGRE5, DAP, DRAM1, MMP15,
WWC1, CES1, FGG, HSPA2, TPBG, FHL1, AATF, KRT5, FOXD1, TBC1D1, VNN1, MARK3, EIF5B, TMEM204, RTN4, SLC31A2, SPINT1, PRKD2, H2AZ2, AKR1C1, SAMD9, NIBAN1, SHC1, POSTN, KLK11

Set: CD72
CD72 molecule.  (NCBI Entrez Gene Database, 971)
Link: https://ncbi.nlm.nih.gov/gene/971
